# CPC006 SKMEL28 6H-BRD-K49371609-0.09

Organism: Homo sapiens
Source: Enrichr library LINCS L1000 Chem Pert
Set type: genes differentially expressed after treatment with a drug or compound
Resource: https://clue.io/

Up-regulated or higher (80):
CALU, EID1, ZNHIT2, PHC1, POLR2B, KCNN4, ZNF787, PLXNB2, UBAP2L, LOXL3, MAP4K5, LIMCH1, ZNF443, NRTN, SEPTIN6, ADRB2, CBLB, PDE4DIP, LHCGR, KIAA0319L, AMDHD2, NOX4, ING1, PPFIBP2, ZNF783,
ARID1A, ATP6V0A1, ADSL, PROM1, ECPAS, NR4A3, POU4F2, ZNF862, PSD4, ATP5F1D, PRDM2, LRCH1, ZNF79, PRPF18, HTR5A, CDK17, AKR1C1, PROS1, KIAA0894, PTMA, RRN3P1, DICER1, KLKB1, PPP2R5A, MAPKAPK2,
KLHL26, PTPRO, OXA1L, KBTBD11, ENDOU, ARSD, PKLR, NRSN2, AKAP9, NPAS2, WASHC3, LONP2, ZNF821, BCLAF1, NABP1, RAB2A, STK38, ZNHIT6, KDM2A, IFNA14, ZNF83, NALF2, ARFGAP1, HSPA13, ZNHIT3,
ITCH, ZNF148, KCND3, KRAS, RECK

Down-regulated or lower (50):
- ACAA1 (acetyl-CoA acyltransferase 1)
- ADH5 (alcohol dehydrogenase 5 (class III), chi polypeptide)
- AICDA (activation induced cytidine deaminase)
- AKR7A2 (aldo-keto reductase family 7 member A2)
- ARF6 (ARF GTPase 6)
- ARHGAP25 (Rho GTPase activating protein 25)
- ATP2C1 (ATPase secretory pathway Ca2+ transporting 1)
- ATXN7L1 (ataxin 7 like 1)
- BABAM2 (BRISC and BRCA1 A complex member 2)
- BLNK (B cell linker)
- BLOC1S1 (biogenesis of lysosomal organelles complex 1 subunit 1)
- BMP7 (bone morphogenetic protein 7)
- C2orf68 (chromosome 2 open reading frame 68)
- C5 (complement C5)
- CACNA1I (calcium voltage-gated channel subunit alpha1 I)
- CALM1 (calmodulin 1)
- CD48 (CD48 molecule)
- CHIC2 (cysteine rich hydrophobic domain 2)
- DAP (death associated protein)
- DDIT4 (DNA damage inducible transcript 4)
- DMAC2L (distal membrane arm assembly component 2 like)
- DSG2 (desmoglein 2)
- ELF5 (E74 like ETS transcription factor 5)
- FGA (fibrinogen alpha chain)
- FKBP4 (FKBP prolyl isomerase 4)
- FOXO4 (forkhead box O4)
- FTSJ1 (FtsJ RNA 2'-O-methyltransferase 1)
- GAD1 (glutamate decarboxylase 1)
- GNPDA1 (glucosamine-6-phosphate deaminase 1)
- HAND2 (heart and neural crest derivatives expressed 2)
- HROB (homologous recombination factor with OB-fold)
- HSD17B11 (hydroxysteroid 17-beta dehydrogenase 11)
- IFNA2 (interferon alpha 2)
- KANSL1L (KAT8 regulatory NSL complex subunit 1 like)
- LYRM1 (LYR motif containing 1)
- NCK1 (NCK adaptor protein 1)
- NGRN (neugrin, neurite outgrowth associated)
- PAGR1 (PAXIP1 associated glutamate rich protein 1)
- PAX8 (paired box 8)
- PPP2R3C (protein phosphatase 2 regulatory subunit B''gamma)
- PSME2 (proteasome activator subunit 2)
- PTK2B (protein tyrosine kinase 2 beta)
- RPN1 (ribophorin I)
- SPAG7 (sperm associated antigen 7)
- SQSTM1 (sequestosome 1)
- STAT3 (signal transducer and activator of transcription 3)
- TBXA2R (thromboxane A2 receptor)
- TIMP2 (TIMP metallopeptidase inhibitor 2)
- TWF2 (twinfilin actin binding protein 2)
- WDR26 (WD repeat domain 26)
